Organism: Homo sapiens
Source: CM4AI KOLF21J CRISPRi Gene Perturbation Atlas, Harmonizome

Up-regulated genes (249):
CFI, SLFN12L, ECM1, P2RX1, SYTL4, PENK, IFNL4, COXFA4L3, ITGA11, DDX50, PCDHB10, CYLC1, KLHL26, CX3CL1, CFAP206, ATPSCKMT, AIPL1, RIPK3, SLC36A3, SPMAP2L, UNC45B, MRPS12, CHMP6, MORN5, PCDHGC4,
C9orf57, CCDC185, TRPM8, TCFL5, SLC22A13, BORCS8, PIGZ, GBP3, TMEM191B, DAW1, MSC, CPED1, IFT57, TF, CFAP97D2, TBCK, CXCL16, GNAT3, KIF1B, CRYGA, ZGLP1, HMGCLL1, DHRS9, MMEL1, ERAP2,
AIRE, XCR1, MAB21L2, CFAP157, OR1L6, CATSPERT, H3-7, NMUR2, HIBCH, NOXA1, TNFRSF19, LOC124905976, A1CF, VSIG1, CLEC14A, DEFB134, OTUD7A, ITPKA, SLC7A14, ECEL1, ICAM5, SPRED2, TTC22, TRPC7, RGS4,
DMBX1, IFNK, TNFRSF18, RPL6, COXFA4L2, TLE6, NPPA, CITED1, CARMIL3, SAG, HMX3, ARHGAP20, CASP2, SLC39A8, HCK, INPP5F, PARP15, ZNF497, CDHR5, CLEC4F, C15orf62, PATE4, PHF7, CATIP, CCDC17,
COX6A2, TNFRSF6B, INTS8, IL2RG, TMSB4X, B3GALT9, TMEM132C, SMIM22, SIGLEC10, SFTA2, SSUH2, WFDC1, LY6G5C, DPH5, VIT, SPATA31A1, MS4A4A, SPCS3, PYGO1, MAP2K2, ZNF267, PRSS36, TMEM212, CCDC3, H3C14,
TRIL, CCDC71L, CELA1, RNF43, KRT17, MPL, OTOR, ACY3, GJB5, SLC6A18, FAM209B, PVRIG, PCDHGB2, SOWAHA, GNRH2, GPR132, ZG16, LY6K, HTR3C, ABCA8, PTH1R, CD79A, ABCA4, SH2D4B, HNF1B,
ADRB3, TBXT, RASL11A, GALNTL5, GABRB3, PROM2, PLET1, TNS2, EPCIP, MYOCOS, GFAP, MAPK8IP2, H2BC11, TTC36, OR52A5, SLC35D4, SLAMF1, TNFRSF13B, STING1, CCNB2, CHRDL2, CCER1, SPP2, PRRT1B, PCDHB9,
GH1, ZSWIM3, ELFN2, GOLGA4, MCHR2, ETV3L, SPRR2F, TRIM74, MYH6, ITGBL1, RLN3, MAGEA2, TAFA3, FNDC9, NEK11, CD96, TPPP3, CIBAR2, EDAR, GNG8, CES5A, OR52N5, ZNF728, TRIM10, PDF,
H3-5, SPATA9, TBX22, CD177, GJA3, CD38, NR0B1, BSPH1, MAGEF1, CFC1, PNP, PYHIN1, F2RL3, CIROZ, CCDC166, PAFAH2, MC5R, LIAT1, NLRP14, MYOT, POF1B, SCPPPQ1, DEPDC1, ZNF471, KCNF1,
PRXL2B, CTSS, TIMM23B, TMPRSS15, DNAAF1, SPMIP3, SLC23A2, LRRC74B, UBL4B, CALML5, ZC3H11D, ASCL3, ZNF541, APOL1, APOBEC3H, WEE2, SPRTN, RFX7, SLC6A12, XCL1, SLAMF6, CYP2A13, THAP5, TAS2R43

Silenced gene: RMDN1
